# PRKACB knockdown 96h HT29

Organism: Homo sapiens
Source: Enrichr library L1000 Kinase and GPCR Perturbations
Set type: genes differentially expressed after knockdown, knockout, mutation or overexpression of the named gene
Resource: https://clue.io/

Up-regulated or higher (299):
ATAD5, RPS3, KCNK7, RDH8, FGF23, PDX1, MTSS2, EYA3, SMPD1, SYDE1, CDK5R1, HS3ST3B1, GPATCH8, CCDC40, PIK3C3, TUT4, RCVRN, NSDHL, CEACAM3, DISC1, TAS2R4, RPL3L, GPR135, CST8, OR52A1,
ANKS1B, TBR1, GRM7, NOS1, LOC730227, RAD52, ZIC4, LPGAT1, ATXN8OS, LOC100130331, CHRD, CHERP, LPCAT3, LDLR, EFR3B, PRDM8, TRAM2, TAPT1, PPP4R4, MKNK1, RBMXL2, FMNL1, TIPARP, RAB31, LOC441601,
SDHB, GJA9, ABCG4, LOC100131510, KCNA2, IGH, RGS6, ETV4, COX10, MKRN2, GUCY1A2, PCDHB1, MED8, MCF2, CCR3, TMEM97, CBFA2T2, PHAF1, LOC100131298, NCR1, LOC100093698, KDM8, MAGEA8, ACOX1, KCNAB3,
CARD10, DAB1, SCAND2P, ATG10, BMP8B, RPL7, ATAD2B, PLK3, FOXN3-AS2, RORB, IFNA6, ALOXE3, FSTL4, ADAM5, RNF185, OPRM1, TBX10, TP53BP2, NRG2, PACC1, UBE3A, STAP2, URB1, RUNX2, MKRN7P,
PHF24, ASAH1, KRTAP5-9, CNGB1, TNR, TAS2R14, TRBV10-2, BAIAP2L2, IL4R, SP4, SEC61A2, GPR12, CBR1, BTN2A3P, PAFAH1B2, CHRNE, CCL25, PHF8, CLEC1B, NPHP1, LBX1, MPIG6B, SMG6, FRMD4B, EPHA5,
TCTN1, APOE, DNTTIP2, SOX21, IFNA10, CRYBB3, NR6A1, INPP1, LRAT, CT62, PCSK6, RBKS, ZNF235, ZNF343, CIITA, LOC389906, RPA4, VPS53, PNN, STX6, TRMO, SSTR1, ASMTL-AS1, GLI1, LRTM1,
SLC35H1, DTNB, TRAV8-3, SYT13, TLE6, PIN1P1, TMEM87A, NDOR1, TTC22, POM121L9P, LINC00115, OR7C1, GLP1R, PLOD3, IGHG1, GNAT2, GLP2R, OR2S2, FOXL1, KLHL35, PPP1R3A, PITPNA, TATDN2, MKRN3, DCC,
S1PR2, TRMT44, TBC1D29P, HLA-DOA, TSEN2, TAS2R16, ZNF460, MNAT1, RHO, GPR32, CLOCK, FAM224A, CRHR2, SLC35A1, LARGE1, HTR5A, C3orf36, TNFAIP3, WNT8B, NRF1, SPMAP2, KIF25, SLC15A1, CCNK, HTR1A,
HTR1E, NHLH1, GPR21, PSMD10, SLC12A3, BTNL2, CHRNA2, LOC157562, ANKMY1, TNNI3K, DCLK2, CABP5, MED14, SPAG4, ZNF337, NCLN, ZNF8, DRD3, CCL13, OR2H2, GRIP2, KHDRBS2, TMLHE, ATG4A, LAMA1,
ACRV1, OR12D2, NAA11, GABRG3, CT55, CABYR, HOXD9, LOC100507424, BTRC, SIRT4, SLC38A12, KRTAP4-7, IL17A, CDH8, LENEP, URGCP, S100G, KCNC3, LMX1B, GNAT1, ULBP2, EBNA1BP2, DOCK5, CFAP410, LOC51145,
TBX5, CYP2U1, IRS4, SPDEF, RBM19, DOCK9, SPATA31F2P, TUBB1, DLX6, ADAM20, CNGB3, PRAMEF12, PRR34, PKLR, MTOR, ZNF75D, NEUROG3, MAST2, PMS2P4, AP4E1, PART1, PZP, TUB, SLC6A13, OR1A1,
TMEM50A, CHST3, KRT36, SSBP2, TACR1, PHF2, GSN-AS1, CACNA1G, XYLB, CD58, ZNF236, LOC79999, WIF1, DCAF1, AKIRIN2-AS1, HMGN5, TAP2, ALG13, PPIEL, SLC24A1, DCUN1D2, ZNF384, KRT37, MIA2

Down-regulated or lower (300):
KIAA1654, SRRT, EEF1A1, RPS27, ADAMTS7, TRADD, SEC14L3, SNX11, RPS19, LAMB4, KRT83, LPP, PURG, GTF2H1, DCAF11, RPL27, ASB4, DBNDD1, ACTB, PLA2R1, THOC5, RPLP0, DHFR, TNFSF15, ARHGEF10L,
AKAP8L, ACOT11, TRPM8, GFUS, S100A5, MAFK, LINC01587, DNM1, FBXO41, CHAF1A, TRAPPC11, PHOX2A, SNTB2, CAST, CYP2D6, PRPF31, UBA2, TUBA1B, FBXO34, SPATA2L, RNH1, FAM90A1, OSBPL7, GID8, AGGF1,
GPT, MRAS, ERBB3, WIPI2, MUC5AC, WRAP53, SLC9A2, CHAT, ASF1B, VAPB, HIF1AN, TSSK1B, CENPO, PSPN, CFL1, POU1F1, STK38, MRM2, SPATA6, INTS15, AARS1, MAP4K2, FAM114A2, ZNF273, CNNM1,
E2F1, ATXN3, BCAP29, ZNF710, HPS6, RPL30, NEUROD4, ZNF410, TOP3A, ATP10A, POLD1, EMILIN2, TM9SF3, RNF31, SGTA, SLC30A4, HAUS6, FBXO9, ID2B, BRCA2, NCAPH2, POU3F4, PKMYT1, KLHL22, COL4A3,
ITGB1BP1, COQ8B, TMED7, CEP250, TNIP3, SACK1E, DELE1, SLC38A1, RRAGB, INTS1, CCDC15, WDR59, RAD54B, OGFOD2, RPS23, GPR45, SIGLEC8, PTPRN, TEP1, NUP88, PPP1R37, ARPP19, NPDC1, CRELD2, ESRRA,
APEH, RPLP1, ST7L, ZNF771, TIAM1, CRYBB2, CSK, ZNF44, POLR2I, OR7A17, ICMT, SLC25A16, SMAD9, ANTXR1, GHRHR, CHRNA4, SPRED2, RBL1, NOX3, GOLT1B, ZBTB48, RNPS1, PGM5, POP4, SLC18A3,
POLE, ST3GAL2, DDB1, HDAC6, HDLBP, LILRA1, PEPD, PPP1CB, SNN, CNOT2, SLC75A1, MED13L, NF2, KCNA10, RECQL4, ANO2, RFC2, RGS7, FAM163A, URI1, RPA1, TPT1, BEGAIN, ZNF277, MAP3K2,
ZNF23, CDKN2A, LDAH, KCNK13, INTS3, TEF, PREX2, RPL41, ERCC6L, MIF, NIPSNAP1, TMCO1, CYCS, ATP4B, TAF1B, COL4A4, NIT1, TRAPPC3, RALA, THAP11, YY1, SLIT3, RPS13, CLMN, RPS12,
ENOPH1, WDR62, SH3BP2, ACVR1B, HAUS5, PDE6B, CASP3, CRHR1, PAX4, GNRHR, RPS29, SP100, UQCR10, TAS2R3, CDK19, CNGA3, MYO15A, SCARF1, CEBPG, ADPRH, GRIK2, ADRA1A, TRAIP, OBSCN, TRAF3IP3,
CELF1, GIT2, ELAC1, TMEM238L, RPL39, ANO10, MAPK11, RPS6KA1, SAA3P, TXN2, CHRNB4, STK11, BIRC5, COX6B1, KLHL26, VCPIP1, RPS18, KAZN, TRIM5, BPNT1, PANK3, RAPSN, GPR132, KRT35, PPARA,
TOPBP1, SOX30, CPVL, ZFP37, TGFB2, SGSM3, ZNF254, KNL1, LAMA4, PFDN1, CRCP, RITA1, HJURP, AVPR2, GFOD2, PYCR1, WDTC1, TFIP11, MAP3K13, S100A6, ZNF221, DDX51, PTPRJ, OR10J1, ACSM1,
SPACA1, LCN1, EIF4EBP2, PRMT2, CIRBP, NUP54, CLDN9, ECHS1, GH2, PCBD1, TUBGCP2, GALE, TSPAN2, SOCS3, MRPS16, A4GNT, GSDMD, KIF24, RPL23A, DDX28, TMEM109, TLX2, UQCRFS1, PML, NPY4R
